6hr triamterene
Rattus norvegicus, Enrichr library TG GATES 2020

Set type: genes differentially expressed in rat or human cells and tissues after a compound
Resource: https://toxico.nibiohn.go.jp/english/

Genes (67):
Rapgef4 Akr1b15 Il2rg Bag3 Il1r1 Cpt1a Mars1 IQSCHFP Meox2 Hnrnpu Hnrnpa2b1 Chm LOC102550246 Eif4g2 Anapc16 Iglc1 Pabpn1 Stat3 Pla2g12a Irs3 Amigo3 Inhbe Slc30a1 Amigo1 Fasn
Pnpla3 Zfand2a Mpeg1 Jam2 Btg2 Trmt61a Procr Srxn1 Eif1a Ttpal Igll2 Hmox1 Ccdc127 Rbpj Klf6 St3gal1 Smg5 Cyp26b1 Bmpr2 Dact2 Cpt1b LOC100912093 Mthfr Tfrc Tstd1
Efna5 Rbm39 Pxmp4 Txnrd1 Xiap Hecw2 Tmem67 Nsf LOC100910558 Hamp Rwdd3 Atf5 Nfe2 Tcf7l1 Mapre3 Hycc2 Slc13a4
